# MGS953 Murine age8wk heart estrogen receptor alpha agonist 16 alpha LE2 treat 28d v WT GSE34807

Organism: Mus musculus
Source: Enrichr library SysMyo Muscle Gene Sets
Set type: genes differentially expressed in disease samples or models against controls
Resource: http://sys-myo.rhcloud.com/

Up-regulated or higher (21):
- 0610040B10Rik (RIKEN cDNA 0610040B10 gene)
- Mgl2 (macrophage galactose N-acetyl-galactosamine specific lectin 2)
- Ttc12 (tetratricopeptide repeat domain 12)
- Myh7 (myosin, heavy polypeptide 7, cardiac muscle, beta)
- Cnmd (chondromodulin)
- Sra1 (steroid receptor RNA activator 1)
- Cyp1a1 (cytochrome P450, family 1, subfamily a, polypeptide 1)
- Mt2 (metallothionein 2)
- Aldob (aldolase B, fructose-bisphosphate)
- Lcn2 (lipocalin 2)
- Ptgds (prostaglandin D2 synthase (brain))
- Slco3a1 (solute carrier organic anion transporter family, member 3a1)
- Tent5a (terminal nucleotidyltransferase 5A)
- Spon1 (spondin 1, (f-spondin) extracellular matrix protein)
- Nppb (natriuretic peptide type B)
- Amy1 (amylase 1, salivary)
- Cth (cystathionine gamma lyase)
- Gpx3 (glutathione peroxidase 3)
- Mgst1 (microsomal glutathione S-transferase 1)
- Slc2a1 (solute carrier family 2 (facilitated glucose transporter), member 1)
- Pla2g7 (phospholipase A2, group VII (platelet-activating factor acetylhydrolase, plasma))

Study: GSE34807
